Organism: Homo sapiens
Source: Harmonizome dataset LINCS L1000 CMAP Signatures of Differentially Expressed Genes for Small Molecules
Set type: small molecule perturbation
Association: gene-small molecule associations by differential expression of gene following small molecule perturbation
Measurement: gene expression by L1000 assay

Increased expression (56):
- 1060P11.3
- ADGRG6 (adhesion G protein-coupled receptor G6)
- AHNAK (AHNAK nucleoprotein)
- ARMCX3 (armadillo repeat containing X-linked 3)
- BAG3 (BAG cochaperone 3)
- CD36 (CD36 molecule (CD36 blood group))
- CD55 (CD55 molecule (Cromer blood group))
- CDKN1B (cyclin dependent kinase inhibitor 1B)
- CYP1B1 (cytochrome P450 family 1 subfamily B member 1)
- CYP51A1 (cytochrome P450 family 51 subfamily A member 1)
- DDIT4 (DNA damage inducible transcript 4)
- DDX42 (DEAD-box helicase 42)
- DHCR7 (7-dehydrocholesterol reductase)
- DNAJB6 (DnaJ heat shock protein family (Hsp40) member B6)
- DSP (desmoplakin)
- FADS1 (fatty acid desaturase 1)
- FADS2 (fatty acid desaturase 2)
- FDFT1 (farnesyl-diphosphate farnesyltransferase 1)
- FOXO3 (forkhead box O3)
- FSCN1 (fascin actin-bundling protein 1)
- GLRX (glutaredoxin)
- GLS (glutaminase)
- GPRC5A (G protein-coupled receptor class C group 5 member A)
- HERPUD1 (homocysteine inducible ER protein with ubiquitin like domain 1)
- HMGCR (3-hydroxy-3-methylglutaryl-CoA reductase)
- HMGCS1 (3-hydroxy-3-methylglutaryl-CoA synthase 1)
- HSP90B1 (heat shock protein 90 beta family member 1)
- HTATIP2 (HIV-1 Tat interactive protein 2)
- IDI1 (isopentenyl-diphosphate delta isomerase 1)
- IGF1R (insulin like growth factor 1 receptor)
- INSIG1 (insulin induced gene 1)
- LDLR (low density lipoprotein receptor)
- LGMN (legumain)
- LSS (lanosterol synthase)
- MAFB (MAF bZIP transcription factor B)
- MARCKS (myristoylated alanine rich protein kinase C substrate)
- MSMO1 (methylsterol monooxygenase 1)
- OPTN (optineurin)
- PDLIM5 (PDZ and LIM domain 5)
- PHLDA1 (pleckstrin homology like domain family A member 1)
- PHYH (phytanoyl-CoA 2-hydroxylase)
- SC5D (sterol-C5-desaturase)
- SCD (stearoyl-CoA desaturase)
- SLC39A14 (solute carrier family 39 member 14)
- SLC3A2 (solute carrier family 3 member 2)
- SLC7A5 (solute carrier family 7 member 5)
- SOX4 (SRY-box transcription factor 4)
- SQLE (squalene epoxidase)
- SQSTM1 (sequestosome 1)
- TARS1 (threonyl-tRNA synthetase 1)
- TFF1 (trefoil factor 1)
- TIMP3 (TIMP metallopeptidase inhibitor 3)
- TSPAN13 (tetraspanin 13)
- VCAN (versican)
- VGLL4 (vestigial like family member 4)
- XBP1 (X-box binding protein 1)

Decreased expression (36):
S100A8, IFITM3, ENPP2, LRRC17, JAM3, TRIB2, MAOB, RGS2, CA2, RNF167, DIXDC1, PEG3, HOPX, AQP1, COL1A2, IFITM1, ALOX5, SERPING1, ACTG2, PRKACB, MGP, CYP4B1, MAOA, COL3A1, PLBD1,
KRT13, S100A9, PCP4, EMX2, POLR2I, RGCC, WNT5A, ACP5, RBP1, PTGIS, MMP7

Gene list: BRD-K10995081_-666_HT29_6.0_h_10.0_um
